# MOB3C

Organism: Homo sapiens
Source: Harmonizome dataset CM4AI KOLF21J CRISPRi Gene Perturbation Atlas
Set type: gene perturbation
Association: gene-gene perturbation associations by differential expression of gene A following perturbation of gene B
Measurement: gene expression by RNA-seq

MOB kinase activator 3C. The protein encoded by this gene is similar to the yeast Mob1 protein. Yeast Mob1 binds Mps1p, a protein kinase essential for spindle pole body duplication and mitotic checkpoint regulation. Alternatively spliced transcript variants encoding distinct isoforms have been observed. [provided by RefSeq, Jul 2008] (NCBI Entrez Gene Database, 148932)

Increased expression (221):
SCARA5 MUC1 ADIPOQ CELA3B PCDHB6 NCF1 SLC4A9 APLN LRRC53 FOXR1 NANOS2 SLC46A3 KNG1 SLC22A16 GJA9 SIX1 TMPRSS11F HRH1 ALB NOTO RXFP1 CTRL PTH2 FETUB ADH1A
SHE COL15A1 MISP LRRC61 LRRC63 ACOT12 MYO16 MRPL28 CPLX1 GMNC FAM229A KCNE1 GABRA6 FABP4 SHCBP1L SPRR1B NRROS CA9 C1orf141 TNS4 OXCT2 SPACA5 FPR3 SPMAP1 PTH1R
MGAM FIMP1 TAF9B SMLR1 CYP2C9 MYZAP TMPRSS7 SCPPPQ1 ERVW-1 IRAG2 STING1 SPMAP2L OR56B2 THSD8 H2BK1 CGB3 CPLANE2 RTL9 GASK1B STYXL2 SAG ASB9 TMEM260 AXDND1 TNFRSF19
EDAR DMP1 PRB2 PCDHA1 FOXD1 RAB44 COX7A1 C3orf80 CD79A CCDC92 ABCA8 DYNAP ZAR1L OR10AG1 PLEK2 SAA1 RGS21 BARX1 PLEKHD1 PVRIG TPPP COL11A2 MAMDC4 TAS2R50 KLF4
KLHL41 JSRP1 AKNAD1 SH2D4B CLEC4D CERS3 RGSL1 LRRC32 TTBK1 TFAP2A CTF1 CUX1 CH25H TCEA3 KCNA6 HSD17B1 RSPH10B C2CD4B TPPP3 SLC6A20 ATP10B RGS8 CLEC1A LGALS12 TTC22
ART4 RBM20 LSMEM1 OR2L3 MS4A2 RGCC DLX5 LRRK2 FBXL22 LRRC15 SLCO2B1 ART1 MAPK11 RAB7B GRM6 FXYD2 FLG2 NOS3 RHAG TRPM1 SLC28A1 WNK4 IRX4 OR10G4 CHRDL2
PTPN7 HTR4 ADAM20 ANGPTL5 KIF12 GPRC5D GLT6D1 GPBAR1 EVPL ACKR3 STMND1 LPAR5 ZNF823 FGF18 HES2 PRR29 RAMP3 FGF16 AZIN2 RPS11 SRR PLOD3 CCDC73 TIGD2 CPM
ANAPC1 NSMF ZMYM2 HUS1 CITED1 NIBAN2 SCP2 CCDC40 ARHGAP25 GNA14 ZNF789 ADGRD1 GAS7 PPP2R1A TOX2 SNCAIP TCF20 SLC22A14 LMF1 ARL13B SNAPC5 ZNF888 PDHB STK32B UNC13B
KIRREL1 QTRT1 CPNE8 MISO1 MRPL19 MALSU1 CCS FRMD6 RASEF TRMT11 CLTCL1 GPCPD1 ACOT1 NOXRED1 TRIM68 LDHAL6A ALDH1A1 NPY5R SPIN1 CWF19L2 RNF126

Decreased expression (118):
- YY2 (YY2 transcription factor)
- KCNK13 (potassium two pore domain channel subfamily K member 13)
- HTR6 (5-hydroxytryptamine receptor 6)
- ABCC3 (ATP binding cassette subfamily C member 3)
- ADRA1A (adrenoceptor alpha 1A)
- TAS2R31 (taste 2 receptor member 31)
- MFSD6L (major facilitator superfamily domain containing 6 like)
- LRRC36 (leucine rich repeat containing 36)
- CBFA2T3 (CBFA2/RUNX1 partner transcriptional co-repressor 3)
- IRF7 (interferon regulatory factor 7)
- KCNK2 (potassium two pore domain channel subfamily K member 2)
- TMEM213 (transmembrane protein 213)
- GPR179 (G protein-coupled receptor 179)
- CLCN2 (chloride voltage-gated channel 2)
- ATG4A (autophagy related 4A cysteine peptidase)
- KISS1R (KISS1 receptor)
- FAM181B (family with sequence similarity 181 member B)
- HES4 (hes family bHLH transcription factor 4)
- PCDHB9 (protocadherin beta 9)
- EPPIN (epididymal peptidase inhibitor)
- PSRC1 (proline and serine rich coiled-coil 1)
- AKAP14 (A-kinase anchoring protein 14)
- TRMT61B (tRNA methyltransferase 61B)
- TSNAXIP1 (translin associated factor X interacting protein 1)
- OR56A4 (olfactory receptor family 56 subfamily A member 4)
- SVOP (SV2 related protein)
- TENT5D (terminal nucleotidyltransferase 5D)
- PCDH12 (protocadherin 12)
- UPK1B (uroplakin 1B)
- SAMD11 (sterile alpha motif domain containing 11)
- ZNF442 (zinc finger protein 442)
- EPHA5 (EPH receptor A5)
- GATAD1 (GATA zinc finger domain containing 1)
- OR4D1 (olfactory receptor family 4 subfamily D member 1)
- CSDC2 (cold shock domain containing C2)
- MOG (myelin oligodendrocyte glycoprotein)
- IGSF10 (immunoglobulin superfamily member 10)
- SNX31 (sorting nexin 31)
- ARHGEF33 (Rho guanine nucleotide exchange factor 33)
- ABI3 (ABI family member 3)
- NR1I2 (nuclear receptor subfamily 1 group I member 2)
- AQP3 (aquaporin 3 (Gill blood group))
- TMEM236 (transmembrane protein 236)
- FLT3LG (fms related receptor tyrosine kinase 3 ligand)
- CYP11A1 (cytochrome P450 family 11 subfamily A member 1)
- HPD (4-hydroxyphenylpyruvate dioxygenase)
- GHRHR (growth hormone releasing hormone receptor)
- ZDHHC2 (zDHHC palmitoyltransferase 2)
- NBPF14 (NBPF member 14)
- MYOCD (myocardin)
- NHERF1 (NHERF family PDZ scaffold protein 1)
- GMEB2 (glucocorticoid modulatory element binding protein 2)
- CANX (calnexin)
- COX6B2 (cytochrome c oxidase subunit 6B2)
- TFDP1 (transcription factor Dp-1)
- ARF1 (ARF GTPase 1)
- CAD (carbamoyl-phosphate synthetase 2, aspartate transcarbamylase, and dihydroorotase)
- KRCC1 (lysine rich coiled-coil 1)
- FOXRED1 (FAD dependent oxidoreductase domain containing 1)
- SMU1 (SMU1 DNA replication regulator and spliceosomal factor)
- KEL (Kell metallo-endopeptidase (Kell blood group))
- KLF15 (KLF transcription factor 15)
- PLP1 (proteolipid protein 1)
- SH2D2A (SH2 domain containing 2A)
- MATN3 (matrilin 3)
- ICAM1 (intercellular adhesion molecule 1)
- MYRF (myelin regulatory factor)
- RBM25 (RNA binding motif protein 25)
- ARFGEF3 (ARFGEF family member 3)
- ZSCAN23 (zinc finger and SCAN domain containing 23)
- TTLL9 (tubulin tyrosine ligase like 9)
- MICALL2 (MICAL like 2)
- PIM2 (Pim-2 proto-oncogene, serine/threonine kinase)
- MTMR1 (myotubularin related protein 1)
- ZNF22 (zinc finger protein 22)
- SLCO4A1 (solute carrier organic anion transporter family member 4A1)
- DUSP15 (dual specificity phosphatase 15)
- WDR48 (WD repeat domain 48)
- WBP2NL (WBP2 N-terminal like)
- CFAP77 (cilia and flagella associated protein 77)
- PTGR3 (prostaglandin reductase 3)
- POLG2 (DNA polymerase gamma 2, accessory subunit)
- UBXN7 (UBX domain protein 7)
- GK (glycerol kinase)
- ZDHHC17 (zDHHC palmitoyltransferase 17)
- MALL (mal, T cell differentiation protein like)
- TBL1X (transducin beta like 1 X-linked)
- CFAP53 (cilia and flagella associated protein 53)
- HOGA1 (4-hydroxy-2-oxoglutarate aldolase 1)
- LAT (linker for activation of T cells)
- AQP4 (aquaporin 4)
- SNX33 (sorting nexin 33)
- MAT1A (methionine adenosyltransferase 1A)
- RPL26L1 (ribosomal protein L26 like 1)
- FGF20 (fibroblast growth factor 20)
- GOPC (golgi associated PDZ and coiled-coil motif containing)
- IGSF8 (immunoglobulin superfamily member 8)
- TMEM123 (transmembrane protein 123)
- ZNRF1 (zinc and ring finger 1)
- MAL2 (mal, T cell differentiation protein 2)
- DGKI (diacylglycerol kinase iota)
- SCO2 (synthesis of cytochrome C oxidase 2)
- BCL6B (BCL6B transcription repressor)
- MON1A (MON1 vesicular trafficking associated A)
- TTC33 (tetratricopeptide repeat domain 33)
- CNTRL (centriolin)
- QDPR (quinoid dihydropteridine reductase)
- DDX49 (DEAD-box helicase 49)
- TSPAN4 (tetraspanin 4)
- TAB1 (TGF-beta activated kinase 1 (MAP3K7) binding protein 1)
- ETV5 (ETS variant transcription factor 5)
- CHML (CHM like Rab escort protein)
- GABRG2 (gamma-aminobutyric acid type A receptor subunit gamma2)
- BBS10 (Bardet-Biedl syndrome 10)
- DCAF1 (DDB1 and CUL4 associated factor 1)
- MGAT4A (alpha-1,3-mannosyl-glycoprotein 4-beta-N-acetylglucosaminyltransferase A)
- SLX9 (SLX9 ribosome biogenesis factor)
- ZMAT2 (zinc finger matrin-type 2)
